GNA15
Homo sapiens, Harmonizome dataset LINCS L1000 CMAP CRISPR Knockout Consensus Signatures

guanine nucleotide binding protein (G protein), alpha 15 (Gq class).  (NCBI Entrez Gene Database, 2769)

Link: https://ncbi.nlm.nih.gov/gene/2769
Set type: gene perturbation
Association: gene-gene associations by differential expression of gene A following perturbation of gene B
Measurement: gene expression by L1000 assay

Increased expression (250):
KRT19, S100P, KRT7, COL11A1, TSPAN13, NPY1R, NEBL, GREM1, IRS2, AZGP1, CEP15, HNMT, ASPN, RAI14, PDGFC, BAMBI, RAD23B, RTN2, CRYAB, MAMLD1, AGR2, CXCL12, TFAP2C, GABRP, ANOS1,
GAPDH, DCN, DUSP2, TFF1, FGF13, PMP22, POSTN, IL6, TIMP3, CEACAM6, ACKR3, KRT8, CYP1B1, CEACAM5, UGP2, LCP1, GAS1, LMO3, MLPH, CD36, VCAN, STK26, ELF5, EGR3, CITED2,
AREG, MSLN, CFD, TXNDC9, CHRDL1, PBX1, PTN, MSMB, QKI, OLFML3, EPCAM, PIP, OXTR, TLE4, CXCL8, F3, MMP19, PENK, TNFAIP6, INAVA, ZMYM2, HACD3, COL14A1, TACSTD2, ANXA6,
GTF2H5, TPBG, DKK3, HBD, FOXA1, NOTCH2, MYBPC1, CCNB1, MNAT1, NPTN, CDC42SE1, EIF5, TMEM158, TUBB2A, TFPI, ELF1, EGR2, KYNU, RARRES2, FGG, SDC4, CSTA, UBL3, DYNLL1, CADM1,
TOX3, LUM, PDIA3, LMCD1, ARPP19, GMFB, CCND2, DNAJA3, ENPP4, IGF1, S100A4, ABAT, UCP2, MFAP5, LEPR, WNT5A, SLC19A2, NAP1L3, GPATCH8, EFNB3, UBE2E1, BEX1, STC2, CNR1, SRSF5,
SSPN, LBH, DACT1, C1S, PER2, MT1M, SUB1, GALC, COL10A1, FHL1, APLP2, FABP4, NBPF10, BASP1, GRP, GPR183, ETS1, FMO3, NUAK1, SATB2, FOXO1, XYLT1, HTATIP2, IL33, BCL2A1,
AMIGO2, WEE1, SNAPC1, GSTZ1, BAG3, CDC42, PEA15, PFDN4, ID2, MN1, KCNS3, PSMA3, DLST, TENT5A, ERLIN2, GSTA4, SERPINE2, KRT18, LRIG1, PPM1A, THY1, KCNE4, RAB11FIP1, SALL2, CRISPLD2,
HACD1, CDH11, ACSS3, MBNL2, HEATR1, FKBP1B, FMO2, PDGFRA, FEZ1, PIP5K1A, MUC5AC, ADAMTS5, TNS3, SOX9, ROBO1, DSG2, MB, EREG, FUT8, NQO1, PPP2R5E, SERPINB8, RECK, PIP4K2A, ANXA3,
ACTC1, RTN3, FTH1, APOD, CLDN7, SAR1A, FZD1, PRKAR2B, C3orf52, AKR1C2, DDIT3, CXCL5, GLRB, RBM7, UNC50, COPS7A, IL24, MCUB, TCN1, TESC, GNAS, TMEM14B, TM4SF1, CMAHP, AOX1,
SLN, IRX5, MATN2, SIX1, GPX2, ENPP1, MAP3K8, TIMP4, IL7R, THBS1, SORBS2, SKIC8, GJA1, PID1, SEMA4C, ADCY2, HLA-B, HSPH1, PUM2, POLR2D, ECM2, MRPL33, KPNA3, SLC43A3, TLR4

Decreased expression (249):
PRAME, CAMK2N1, ZNF395, MTUS1, SCAND1, HOXC6, SH3TC1, SLC3A1, ATP11B, S100A7, PI3, MLXIP, IPO13, NARF, FRMD4B, ALDH1A3, SLC25A13, EMX2, NDRG1, BLNK, XPO7, CPNE1, HMG20B, LGALS2, CCP110,
SLC4A4, DENND2D, ARG2, OLFM4, FGFR3, GALNT6, DEGS1, ZMYND8, MAGEA3, CALD1, DEFB1, SERPINB6, CLCA1, XPNPEP1, TARBP1, FXYD2, CIAO3, OXA1L, ERG, SIRT3, ITGA6, F2RL1, CAST, HSD11B2, DNM1L,
ACSM3, RGS5, MECOM, MAN1C1, PCCB, PBLD, PLA2G2A, MZB1, BACE2, SEL1L3, PRSS3, HLA-DMB, LCN2, KRT6A, GSTP1, DPP4, FABP1, NRN1, MAP2K6, GZMA, RETREG1, SLC25A46, BGN, TBCD, HOXC10,
NVL, COBLL1, SERINC5, PLXND1, GNA11, GUCY1A1, CPT1A, FGFBP1, ASAP2, SDHAF3, TMT1A, LAMB1, AKR1A1, ID3, HOXB7, ARNT2, TMEM106C, CKAP4, KIF13B, PLS3, GCG, ABCG1, TCEAL9, RABEP2, ALDH1A1,
STOM, SPATA20, ZIC1, RNF167, RAB11FIP2, CLEC2B, PCK1, MGP, ZNF580, CFTR, SCO2, SPRY4, SH3BGRL3, ZG16, FSCN1, CASP10, BICD1, ETFB, TMC5, ABCA8, BCHE, CD8A, EVA1B, ENG, OGFOD3,
LGALS9, LPP, NPRL2, S100A2, SPRR1B, MTF2, RNASE1, DCXR, XCL1, RAB13, PGGHG, STEAP1, TBX2, OGDHL, GIMAP4, AMACR, SULT1B1, TGFBR2, ADAT1, ISG15, PMM2, CUX1, CALML4, MCCC1, CERK,
ESM1, DGCR8, PLEKHA1, ISYNA1, ITPR1, SORBS3, CYBC1, FOLH1B, ATP5F1D, EMILIN1, SERPINB3, ZNF721, AKAP8L, PGCKA1, NECTIN3, CD3D, DDC, HERC5, SRC, REG3A, COL1A2, MCAM, PILRB, FCGBP, VAMP2,
BMX, PRPF4, CNPY3, VNN1, TSEN2, RNPS1, SFMBT1, SLC6A15, CA12, SI, ERAP2, ANGPT2, PWP1, CYFIP2, CWH43, ZNF160, COL18A1, RPS4Y1, CD34, MYO1D, ZNF544, LRRC19, C1orf54, MAZ, FABP3,
NKG7, TNFSF10, KRT16, UGT2B17, ASRGL1, NCAPG, DDX39A, RFNG, TMEM45A, ETHE1, NDRG3, CAPG, PLA1A, FASN, ATP9A, HIP1R, HSPG2, MICALL1, KLHL9, TAOK3, MFAP2, PTPRCAP, SDHAP1, DNTT, COL6A2,
VWA1, SIGIRR, SPAG1, ATP8B1, FOXK2, CCR2, LGALS1, AHCY, ITPR2, SF3A2, TIMELESS, MX1, DGS2, TARP, NPY, SIGMAR1, SULT1E1, LAMA4, IFT57, ARHGDIA, ST3GAL6, KLK10, CDC45, CPM
